Organism: Homo sapiens
Source: Enrichr library LINCS L1000 Chem Pert Consensus Sigs
Set type: genes differentially expressed after treatment with a drug or compound
Resource: https://maayanlab.cloud/sigcom-lincs/#/Download

Up-regulated or higher (249):
ABCD3, ABHD17B, ACKR3, ACOT9, ADA, ADAM12, ADGRL3, ADORA2B, AGT, AIM2, AK4, AKR1C2, AKR1C3, ALDH1A1, ALOX15B, AOC1, AP1S1, AP1S2, AQP4, ARF6, ARHGEF12, ARHGEF3, ATG3, ATP6V1B2, ATXN1,
BAALC, BBOX1, BEX1, C1QA, C1QTNF3, CAPZA2, CARMIL1, CASP2, CCDC86, CCNA2, CD164, CD44, CD69, CD99, CDC42, CDC42SE1, CDKN3, CFI, CGRRF1, CH25H, CHI3L1, CHIC2, CHRNA1, CIAO2B, CILP,
CLCA4, CLDN10, CNOT2, COL4A5, CPA3, CRCT1, CTBP1, CTNNB1, CTSZ, CXCL8, DAD1, DAZAP2, DHRS9, DIO2, EDEM3, EDN3, EFNA1, EGLN3, EGR3, EIF5, EMX2, ENC1, ETFA, EXOC5, EXOSC4,
F2RL1, FABP7, FADD, FAP, FBN2, FKBP14, FOSL1, FOXG1, FPR3, FZD5, GABPB1, GCNT3, GEM, GJA1, GLUL, GPR37, GPRC5A, GRB7, GUCY1B1, HILPDA, HIPK3, HOPX, HOXB2, HOXB6, HPGD,
HPGDS, HSD11B1, HSPA8, HSPB8, HTR2B, IER3, IFITM2, IFRD2, IMPA2, KHDRBS3, KIAA0753, KLF10, KLK5, KLK7, KRT23, KRT81, LCP1, LMO4, LOX, LRRC42, LYST, MAIP1, MAP3K8, MAPK10, MCL1,
ME1, MECOM, MKNK1, MMP10, MMP3, MREG, MRPS28, MS4A4A, MS4A6A, MT1E, MYBPC1, MYL1, NAT1, NFE2, NNMT, NQO1, NREP, NXT2, OPHN1, OSMR, PCK1, PCLAF, PDPN, PEA15, PFKFB3,
PLA2G2A, PLAC8, PLAGL1, PNP, POLE2, POPDC3, PRDX4, PRL, PRMT1, PRMT5, PROCR, PROM1, PRPS1, PRRX1, PSMA3, PSMB4, PSMB5, PTGIS, PUF60, RAB1A, RAB5C, RAB5IF, RAMP1, RBP1, REG1B,
REG3A, RGS2, RHOH, RIPOR2, RNASE1, RPL39L, RTN2, S100A14, S100A9, SAP30, SCRG1, SDC2, SELENOP, SELENOT, SERPINH1, SGCB, SGCE, SIAH2, SLA, SLC15A2, SLC16A1, SLC1A3, SLC2A5, SLC30A1, SLC35G2,
SLC39A14, SLN, SMPDL3A, SNCAIP, SNRPB, SNX11, SNX7, SPATS2L, SPON1, SPRR1A, SPRR1B, SPRY1, SPRY2, SRC, STAC, STUB1, SUB1, TAGLN2, TCIM, TEX10, TFPI, TFRC, TLR4, TMEM14A, TMEM164,
TMEM176B, TMOD1, TNFRSF12A, TNFRSF1A, TNNT1, TOMM22, TPBG, TPM4, TSPAN5, TSPAN6, TTN, TUBA4A, TUBB, TWIST1, TYMS, UBE2H, UBE2NL, VPS72, VSIG4, VSNL1, WDR43, XPO7, ZNF432, ZNF652

Down-regulated or lower (242):
A2M, ABCA2, ACTN1, ADGRF5, ADGRG6, ADIRF, AEBP1, AFF1, AGR2, AKT1, ALCAM, ALDH5A1, ALMS1, ALOX5, ANKRD11, AP3D1, APOD, AQP3, ARG2, ARPP19, ATP6V0A4, AUTS2, BACE2, BEX4, BGN,
BRD4, C2CD5, CAPN3, CCDC47, CCL5, CCNE2, CDH1, CEP57, CHD7, CIRBP, CLDN3, COBL, COCH, COL18A1, COL6A2, COL6A3, COL9A3, CRIP2, CRISP3, CSTA, CTDSPL, CUEDC1, CYFIP2, CYP4B1, CYP4F3,
DCLK1, DDX10, DDX42, DENND2D, DHRS2, DHTKD1, DIAPH2, DMTF1, DOCK1, DPYSL3, DSG2, DSTN, DVL1, ECPAS, EIF3A, EIF4B, ELF3, ENGASE, EPCAM, EPHX1, ERBB2, FAM120A, FAM162A, FAM171A1, FBP1,
FBXW4, FHOD3, FOS, FOSB, FOXO3, FXYD2, GALNT3, GAS6, GLG1, GNA11, GNAS, GOLGA8A, GREB1, HNRNPH3, IFI27, IFT122, IGFBP5, IL2RG, INHBA, ISCU, ITGA3, JAG1, JCHAIN, KAZN, KLF2,
KLHDC4, KLK3, LBH, LCN2, LDHB, LEF1, LGALS3BP, LRP3, LRRFIP1, LSM5, LTBP3, LTBP4, LTK, LY75, MAN2C1, MAOA, MAST4, MGP, MICALL2, MMP9, MSLN, MX1, MYH11, MYH9, NADK,
NANS, NAV2, NDUFB8, NID2, NOP53, NOTCH3, NPEPL1, NPIPA1, NR2F2, NR4A1, NR4A2, NTS, NUMA1, NVL, OFD1, OGA, OGDHL, OSBPL9, PABPC3, PABPC4, PACS2, PARP6, PBX3, PCDH9, PCYOX1L,
PDCD4, PDE10A, PDE9A, PDIA3, PEBP1, PEX6, PHF1, PIEZO1, PLA1A, PLAAT3, PLAAT4, PLAT, PLBD1, PLGRKT, PLXND1, PMEL, PODXL, POLG2, POLM, PPP3CA, PPT2, PRG2, PRKACB, PRKCA, PRKCZ,
PURA, RABEP2, RASA4, RBCK1, REPIN1, RETN, RNF130, RPS6KA2, RRAGD, RRS1, RUBCNL, S100P, SCGB2A2, SCNN1A, SCUBE2, SEC63, SERINC5, SFI1, SH3BGRL, SH3YL1, SIDT2, SLC39A8, SLCO3A1, SMARCC2, SNX1,
SORBS2, SORBS3, SPARC, SPOCK2, SURF1, SVIL, TACSTD2, TAGLN, TAPBP, TBC1D4, TBCD, TCF15, TCF25, TCFL5, TCL1A, TDRD3, TGFA, THBD, THOC2, TM7SF2, TM9SF3, TMEM243, TMEM255A, TNFSF13, TNS1,
TOMM34, TRPM4, TRPV2, TSPAN13, TSPAN8, TSPYL2, TTC3, UPF3A, UQCRB, USP11, VAMP1, VPS13C, VPS28, WDR13, WWOX, ZFAND1, ZNF91

Gene list: XMD-1527
